CPC003 VCAP 6H-geldanamycin-10.0
Homo sapiens, Enrichr library LINCS L1000 Chem Pert

Set type: genes differentially expressed after treatment with a drug or compound
Resource: https://clue.io/

Up-regulated or higher (46):
AMOT, ASRGL1, ATG4B, BSPRY, C1orf56, C2CD5, C5, CBLL1, CCL25, CDHR1, CDV3, CENPC, CNTN1, CYP1A2, DHFR, DICER1, EML3, EPN2, ERLIN1, GM2A, HSP90B1, HSPH1, IGHM, JUN, KCNMA1,
KLHL21, KNL1, MAIP1, MELK, MPC2, NREP, PHGDH, PKP3, POLD4, POLG2, PPARG, PPP2R5D, PTK2B, RITA1, RPA2, RRP8, STIMATE, TFDP1, UBE3B, ZNF586, ZW10

Down-regulated or lower (18):
- ANXA11 (annexin A11)
- APOA1 (apolipoprotein A1)
- ARL4A (ARF like GTPase 4A)
- ATP6V1D (ATPase H+ transporting V1 subunit D)
- BMP2K (BMP2 inducible kinase)
- BRD4 (bromodomain containing 4)
- CCDC81 (coiled-coil domain containing 81)
- ELAVL2 (ELAV like RNA binding protein 2)
- ISL1 (ISL LIM homeobox 1)
- KCND3 (potassium voltage-gated channel subfamily D member 3)
- PPP1R17 (protein phosphatase 1 regulatory subunit 17)
- RAB11FIP2 (RAB11 family interacting protein 2)
- RAB3GAP2 (RAB3 GTPase activating non-catalytic protein subunit 2)
- REX1BD (required for excision 1-B domain containing)
- TBC1D16 (TBC1 domain family member 16)
- ZNF839 (zinc finger protein 839)
- ZNF84 (zinc finger protein 84)
- ZP2 (zona pellucida glycoprotein 2)
